Gene list: ERK5-IN-2_NCI-H23
Species: Homo sapiens
Database: Harmonizome dataset Tahoe Therapeutics Tahoe 100M Perturbation Atlas
Description: ERK5-IN-2 perturbation in NCI-H23 cell line (Tahoe Therapeutics)
Set type: drug perturbation
Association: gene-drug perturbation associations by differential expression of gene following drug perturbation
Measurement: gene expression by RNA-seq

Increased expression (100):
AKAP12 ITPR2 PDE4D EEF2 EEF1A1 SCD OSMR MCL1 THSD4 GAPDH RAB7A ERRFI1 AGAP1 HIVEP2 ATXN1 EIF4G3 EGR1 EXT1 AFF3 RAD51B ERO1A SHANK2 FNDC3B GOLGB1 DOCK5
ACTG1 PYGL MTHFD1L RERE VCL KCNMA1 CRY1 MDGA2 TMSB10 RPS3 PDE10A IMMP2L FOS PRKCE TANC2 IFI6 PTPRN2 ZCCHC7 DOCK1 WNT2B MYH9 MACF1 HDLBP JUN PITPNC1
XPOT ASAP1 HMGA2 FTH1 TPM3 GFPT1 DDX5 IGF1R RNF213 RABGAP1L EXOC4 WWOX DST SIK3 NPM1 HNRNPC RPS12 FMNL2 EEF1G ANXA2 GBE1 EPAS1 COPA LOXL2 RPS18
STAT1 HDAC4 LDHA PRH1 DCAF8 SVIL PPP1R15A TCIM INTS6 SAMD4A SND1 GOLGA3 ARIH1 DDIT3 RRP12 SLC9A1 TAS2R14 PMEPA1 SHB RPTOR KCNQ5 MAP4 LOC102724023 ACTN1 R3HDM2

Decreased expression (100):
PABPC1, TFPI2, TXNRD1, CAPZA1, TOP2A, PHIP, XPO1, BBX, NIPBL, POLR2A, RTN4, WSB1, KPNA4, KTN1, RPLP0, PTPN12, SEPTIN7, CCNL1, SLC2A3, PPP2R5E, PFN1, MIS18BP1, ZFR, VDAC1, RICTOR,
KMT2E, RBM25, ZMYM2, RNF145, BIRC6, PLEKHA5, KDM2A, FLOT1, ARID2, WASF2, OGA, SINHCAF, MYL12B, RAP1A, PPFIA1, PPP3R1, ZNF292, RUSC2, ZNF638, PNISR, SCAF11, RNF38, RB1CC1, BRWD3, KMT2A,
TNPO3, SLC25A36, UBE2H, SRGAP1, ARL6IP1, SRSF11, CCT4, HMGA1, TAF1D, ACTR2, GATAD2B, ANP32E, SBNO1, DLGAP5, PPHLN1, NCAPD2, TAB2, MKLN1, TPR, ADAM17, SPPL3, TAX1BP1, NPEPPS, KMT2C, KPNB1,
ATP1B3, NUFIP2, FUT8, ERBIN, YES1, KHDRBS1, NEK7, PCM1, LDHB, BUB1, WDR45B, NUCKS1, FBXO11, NEMF, ETNK1, MTF2, DCAF7, DIAPH3, STYK1, AFTPH, PPP1R12A, BRD8, RBPJ, HNRNPLL, CENPE
